LJP006 LNCAP 3H-A443654-3.33
Homo sapiens, Enrichr library LINCS L1000 Chem Pert

Set type: genes differentially expressed after treatment with a drug or compound
Resource: https://clue.io/

Up-regulated or higher (49):
- A2M (alpha-2-macroglobulin)
- ALDH5A1 (aldehyde dehydrogenase 5 family member A1)
- ATP2B1 (ATPase plasma membrane Ca2+ transporting 1)
- BEX1 (brain expressed X-linked 1)
- CAST (calpastatin)
- CCL20 (C-C motif chemokine ligand 20)
- CDH11 (cadherin 11)
- COL6A3 (collagen type VI alpha 3 chain)
- COL9A3 (collagen type IX alpha 3 chain)
- CXCL8 (C-X-C motif chemokine ligand 8)
- DIRAS3 (DIRAS family GTPase 3)
- DMD (dystrophin)
- DOK5 (docking protein 5)
- DST (dystonin)
- EIF5A (eukaryotic translation initiation factor 5A)
- FLRT2 (fibronectin leucine rich transmembrane protein 2)
- GOLGA8A (golgin A8 family member A)
- GPM6A (glycoprotein M6A)
- HS2ST1 (heparan sulfate 2-O-sulfotransferase 1)
- INPP5F (inositol polyphosphate-5-phosphatase F)
- ITM2A (integral membrane protein 2A)
- KDM3A (lysine demethylase 3A)
- KRT17 (keratin 17)
- KRT8 (keratin 8)
- LGALS3BP (galectin 3 binding protein)
- MAGEA3 (MAGE family member A3)
- MAMLD1 (mastermind like domain containing 1)
- MAN1A1 (mannosidase alpha class 1A member 1)
- MATN2 (matrilin 2)
- ME1 (malic enzyme 1)
- NR2F2 (nuclear receptor subfamily 2 group F member 2)
- PI3 (peptidase inhibitor 3)
- PSPH (phosphoserine phosphatase)
- RAB31 (RAB31, member RAS oncogene family)
- RAB40B (RAB40B, member RAS oncogene family)
- RBP1 (retinol binding protein 1)
- SCG5 (secretogranin V)
- SDC2 (syndecan 2)
- SERPINA5 (serpin family A member 5)
- SERPINE2 (serpin family E member 2)
- SPINK2 (serine peptidase inhibitor Kazal type 2)
- TCFL5 (transcription factor like 5)
- TFPI (tissue factor pathway inhibitor)
- THBS2 (thrombospondin 2)
- TMEM45A (transmembrane protein 45A)
- TMOD1 (tropomodulin 1)
- TNC (tenascin C)
- TNNT1 (troponin T1, slow skeletal type)
- VWA5A (von Willebrand factor A domain containing 5A)

Down-regulated or lower (89):
ADM, ADO, ADRB2, AURKA, BAG3, BANK1, BIRC3, BTG1, BTG2, C1orf116, CAPN1, CCNE2, CDC25A, CDCA4, CDKN1A, CDV3, CEBPA, CEBPB, CHIC2, CHORDC1, CLP1, CYP1B1, DDIT4, DEPP1, DNAJB1,
DUSP5, EIF5, GATA2, GNLY, GTF2B, H2AX, HERPUD1, HES1, HMOX1, HSPA6, HSPA8, ID1, IER2, IER5, IGHM, IGKV1-5, IGKV4-1, IGL, IGLJ3, IGLV2-23, ISG20L2, LTF, MAFF, MAT2A, MCL1,
MED17, MID1IP1, MSL2, MYC, NFIL3, NFKBIA, NKX3-1, NRBF2, NUDT4, PELO, PFKFB3, PLAGL2, PMAIP1, POLR1D, RAE1, RHOB, RNF19B, RPP38, RRS1, SASH1, SEPHS1, SERPINE1, SFTPA2, SLC31A2, SMAD7,
SOCS1, SOX4, STK26, TBP, TBX3, TFAP2C, TIPARP, TOB2, USP1, XBP1, ZFAND5, ZFP36L1, ZFP36L2, ZNF232
